STOCK1N-35215-6422
Homo sapiens, Harmonizome dataset CMAP Signatures of Differentially Expressed Genes for Small Molecules

Set type: small molecule perturbation
Association: gene-small molecule associations by differential expression of gene following small molecule perturbation
Measurement: gene expression by microarray

Increased expression (99):
TKTL1 AKR1C2 SPN RHBG CREM SLC48A1 OSGIN1 SGPL1 HSPA6 NECTIN1 SCAPER CILP ABCC2 PPFIBP2 DYRK3 ZDHHC17 COL3A1 BIN1 AKT3 TCAF1 CYP2C18 PRDM10 KLHL24 FOSL1 LAMC2
UTRN ADAM5 NFKB2 HMGCS1 CDKN2A AKR1C3 IL9R NUDT7 PRKAR2A APOE RASSF8 SLC6A6 RAB3D PMS2P3 TRIM16 PLEKHF1 AKR1C1 GCLM KRT17 FOSL2 TUBA3C INO80B N4BP2L2 PCOTH RGCC
NCAPH2 IL6R ATF3 MYH14 DTNA DDIT3 APBB2 SLC66A1 FBXO2 GABARAPL1 PTPRR ABHD4 NUPR1 KCNMA1 ICA1 TMC5 TIMM8A C1orf54 DMTN DUSP13B HMOX1 SLC30A3 ARHGEF6 MMP13 NGDN
KRT8 GNA13 ADM SMAD3 TXNRD1 GMPR PBXIP1 CD22 ZBTB7A BMAL1 ATAT1 MEAK7 ATPAF2 CYP4F8 RAB11B PHF20 NF1 SLC7A11 DIO2 GOSR2 KRT15 ENPP4 MARCKS THAP3

Decreased expression (98):
ACBD4 ACTR3B ARC AXIN1 BCL11B C19orf73 C2orf68 C9orf40 CARS2 CCDC25 CCNO CCP110 CDC7 COG2 CRMP1 CRYZL1 CTDSP1 CYP26A1 DENND2B DHRS3 DNAAF2 E2F8 ELF3 EMID1 EMSY
FAM131A FBXL7 GDF5 GOLGA2P5 GPR19 H2AJ H4C3 HERC6 HMGB3P1 HOXC13 HSD17B11 IFT140 IL17RA ITGA10 ITPRID2 KCTD17 LINS1 LRCH1 LZTR1 MAGEF1 MEIS2 METRN MINDY3 MRPL17 MTMR6
MXD3 MYBL1 NUP42 ODAD2 ORAI3 PALS1 PAQR6 PCDHB8 PCNX4 PDE12 PEX26 PLEKHA6 PLEKHO2 PPP1R3C PRKCD PRR15L PTCD2 RAPGEFL1 RBM12 RBM4B RGS16 RIBC2 RIN1 RNF38 SLC38A10
SLC6A14 SLIT2 SRBD1 SREBF1 STON1 SYT17 TBL3 TCTN1 THNSL1 TLR5 TMEM183A TPST2 TRAIP TRAPPC14 TRMT1L UBQLN4 UPK3B WRN ZCWPW1 ZDHHC11 ZNF358 ZSWIM1 ZXDC
